CBX2 (DataSet_03_450)
Homo sapiens, KnockTF

Method: differential expression after knockdown or knockout of a transcription factor or cofactor; direction is not given

Most changed genes, in the source's order (500):
LCK, HPX, SOST, MSI1, GSX2, NKPD1, GRIP2, CFAP299, SLC25A41, TMEM132D, SIGLEC15, DNAI7, PLA2G12B, LRRC4, C6orf15, PCDH18, APOBEC2, CRYBA2, SIGLEC10, FFAR1, FRG2, CFAP95, RSPH1, XIRP1, HPCAL4,
NKD1, F2RL3, SNAP25, ALPP, GPR37, SPATA18, SPATA4, CKMT1B, CDH13, TMPRSS3, RXFP4, CA2, GGT5, SLC4A4, C6, FGFBP1, TRPV3, COL11A1, PLAC9, PRSS2, IL11, PAEP, KLRC2, NPHS1, BOLA2B,
STAC3, CABCOCO1, SLC13A4, ANKRD22, EGR4, FREM3, ADAMTS4, DNMT3L, ADCY8, MEGF10, GNGT2, KCNJ15, MACC1, NEU4, FBN3, GRB14, A4GNT, SPEF1, HSPB6, NYNRIN, ZPLD1, SPMIP6, CLDN5, SLC1A7, PDE4C,
MMP21, SLC16A9, GAS7, GLRA4, STPG3, NAT2, IQCF1, ASPDH, BTG4, FREY1, GSG1, FGG, RNF148, CD36, ATP10B, ABCB4, FAM186A, SERPINC1, RPRML, NHEJ1, LGALS9B, WNT16, CHST5, SOAT2, IGSF10,
TRPC3, SRGAP3, SSPOP, ACP5, SYT13, NDRG2, NT5C1B, KCNMB4, PNCK, TAS2R1, SGK2, PAGE2B, ITGB8, CRABP2, ZG16B, CIMAP2, CCNA1, COL6A3, VCAN, ZNF781, FXYD7, FREM2, CRYBB3, PAX9, FBP2,
SPP1, CACNA1I, DNAH7, PRDM9, SNTG2, TM4SF18, CSF2RB, MYOZ3, TNFSF4, NRG2, KCNE3, DIO1, RGS6, VSIG8, LRGUK, ZNF616, TAL1, RAET1L, DNAI4, PLD4, KIF9, CYSLTR1, GIPC2, NR2E1, TSSK3,
FOXP2, TSPAN19, CRYGN, SAMD15, GJB5, HES7, LRRC23, C11orf86, SHC2, GARIN1A, CSPG4, C1QTNF6, GRIN2A, KLB, DCDC1, ANGPTL4, INHBE, RASAL3, PVRIG, ACTC1, CYP2J2, AQP6, KPNA7, MRO, CD6,
LGI3, CCN3, LARGE2, MORN5, ANKRD30B, ZNF385B, MADCAM1, S1PR3, NCF1, ITIH4, TLX1, CEND1, SYTL5, ALAS2, BCAN, CRYBB1, MAPK15, BCL6B, SELL, ATP8B4, MRC1, CLEC2B, SLC19A3, CTLA4, TRIM54,
MUCL3, MTTP, RAB3B, CD207, CFAP263, NHLRC4, TRPV4, PRRT4, HSPB9, GNG2, KLHL38, LCA5L, H2BC5, ZFP2, RLN1, KLHL10, CCR5, FGF7, DHRS2, CCND2, ANKRD20A4P, AGBL2, PCP2, GUCY1B1, DLL3,
CD79B, KRTAP5-10, CARMIL3, MGP, AKAP5, SPNS2, CREB3L3, ADAMTS20, DNAJC12, THBS4, SULF2, PTGIR, ENHO, H2AC6, DLGAP1, WNT8B, RGS5, TMEM150C, EPB41L4A, ADAMTS8, SLC6A12, MERTK, THRB, RFPL4A, SOSTDC1,
HOXC8, RPL3L, TRIM34, RANBP3L, CCDC30, OVCH2, NLRP6, ACE2, CST5, SLC16A1, PTGES, KCNMA1, AQP10, LRRIQ1, HPCA, HOXC6, FAM107A, WDR87, ENPP6, GRM1, ANKRD53, POU3F2, RIPK3, PRRG2, CDH2,
C9, SLC30A8, SCUBE1, CP, IL16, CXCL10, ITGA4, CGNL1, OTOS, FBXL9P, DUOXA2, C22orf15, FAM3D, CDH5, CATSPERG, DLEU7, MATK, PRSS35, RIMBP3C, SLC12A1, TRPV1, INSL3, RNF157, RBP7, OMP,
CD28, GRID2IP, PCDHGC5, CC2D2B, UROC1, SGCA, SLCO4C1, PRSS50, KCNK3, INHBB, KCP, MMP3, CTSW, KIF5A, GP6, H2AC4, TTLL6, DYTN, XDH, CENPS-CORT, CITED1, SIRPB1, NCKAP1L, SCGB1A1, HLA-DQB2,
ANKRD20A2P, ACP7, COL6A6, BMP6, RIPPLY1, SMTNL1, FSCN3, GPRIN2, STX12, ADAMTS13, EFHB, HAAO, KRT81, HTR3C, CSDC2, DNAAF11, CASP7, SYT14, TP63, STAB1, SEMA4A, GCKR, PLAC8L1, TTLL2, C6orf58,
ALDH8A1, ABCG4, GPX7, CCDC40, SLC6A11, IL24, BFSP1, NOTCH3, GBP4, MLANA, IRAG1, TAGLN3, ZNF41, FBXO27, CPEB1, KLRG2, IGFBP3, PGBD5, ZNF664, TMEM232, PNMA8B, CHD5, CLCNKA, HPGD, ELN,
POLN, EDARADD, NACA2, SCNN1B, HUS1B, VWA5A, ALKAL1, PCDHGB6, C1QTNF9B, CALB1, SLC4A1, TLX2, DDX25, FAM167A, ANK3, FRMD1, PGC, CHRM4, FOSB, GLI1, RFX8, CAMK1G, CD52, SERPINA12, NTN1,
RBM24, ANO2, LIAT1, CECR2, TUBAL3, PET117, STEAP4, HNF4G, STING1, PECAM1, LGALS9C, TMEFF2, PLAAT5, SEC14L5, VANGL2, ZBTB7C, ZNF679, TRIM10, CYB5R2, MORN3, SLC25A31, CORT, SUSD3, SLC15A1, LAMA4,
SOHLH2, MYL1, PCDHGA11, DUSP9, CLUL1, TLR9, IL21R, DPEP2, ACER1, GPR156, IL12B, GJC1, PRSS22, FAM86B2, DQX1, COL28A1, CBX2, ELL3, FGF14, CELA2B, CRISPLD2, SPARCL1, LEKR1, TPM4, GOLGA8G,
KLF8, FSIP2, EFCAB6, ELF3, CALHM5, PROCA1, TCN1, NTN5, DMBX1, SLC39A12, NME5, RABL2B, PMEPA1, MIA2, MCAM, TTLL9, IGLON5, GLDC, EVI2B, ZNF396, GATA1, EXOC3L2, KCNJ11, MYL2, RNF150,
CHRNB2, RDH5, MMP8, OASL, RAB38, CLEC18B, WDFY4, SPATA17, MAN1A1, ACSL6, TULP1, UHMK1, ACY3, GCM2, TPSG1, FBN1, ADM2, FGF18, AIF1, CKB, FLI1, PJVK, CLDN20, SLCO5A1, CIMIP2A
